Gene set: 14d MP (part 2 of 2)
Species: Rattus norvegicus
Database: Enrichr library TG GATES 2020
Set type: genes differentially expressed in rat or human cells and tissues after a compound
Resource: https://toxico.nibiohn.go.jp/english/

Genes, continued:
Lypla1, Lyrm1, Lyrm2, Lyrm9, Lysmd2, Lyst, Lzic, Lztfl1, Lzts3, Mab21l3, Macir, Macrod1, Macrod2, Mad2l1, Mad2l2, Mafb, Maff, Mafk, Magee1, Magi3, Magix, Magt1, Mak16, Mal2, Man1a2,
Man1b1, Manba, Maoa, Maob, Map1b, Map1lc3a, Map2k1, Map2k6, Map3k10, Map3k20, Map3k6, Map4k4, Map7d1, Mapk8, Mapk9, Mapkapk3, Mapre1, Mapre3, Mapt, Marcks, Mars1, Masp2, Mast4, Mat2a, Mavs,
Mbd1, Mbd2, Mbl1, Mbtps2, Mccc1, Mccc2, Mcee, Mcm10, Mcrip2, Mdh1, Mdm2, Mdm4, Mdn1, Me2, Me3, Mea1, Mecom, Mecr, Med10, Med23, Med9, Meis1, Meox2, Mesd, Mest,
Metap1d, Mettl15, Mettl16, Mettl22, Mettl23, Mettl2a, Mettl3, METTL7A1, Mex3c, Mex3d, Mfge8, Mfsd1, Mga, Mgat4b, Mgme1, Mgmt, Mgst2, Mgst3, Mical2, Micu3, Mid1ip1, Mid2, Mideas, Midn, Mief1,
Miga1, Mims1, Mims2, Mindy3, Minpp1, Mknk1, Mkrn1, Mlec, Mlxipl, Mmaa, Mmd, Mmd2, Mmgt1, Mmp12, Mmp15, Mmp19, Mmut, Mnat1, Mocos, Mocs1, Mocs2, Morf4l2, Mospd3, Mov10, Mpdz,
Mpeg1, Mphosph10, Mphosph6, Mphosph8, Mpnd, Mreg, Mro, Mrpl12, Mrpl17, Mrpl23, Mrpl24, Mrpl37, Mrpl38, Mrpl40, Mrpl45, Mrpl47, Mrpl48, Mrpl50, Mrpl55, Mrpl9, Mrps18b, Mrps2, Mrps30, Mrps34, Mrto4,
Msl3, Msra, Msrb1, Msrb2, Mst1, Mt2, Mta1, Mta3, Mtap, Mtch2, Mterf2, Mterf3, Mtfp1, Mtg1, Mthfd1, Mthfd1l, Mthfd2l, Mthfs, Mtmr2, Mtmr4, Mtmr7, Mtpap, Mtpn, Muc1, Mup4l1,
MUP8, Mvb12a, Mvp, Mybbp1a, Mybl1, Myc, Myd88, Myh10, Myh7b, Myl12a, Mylk, Myo1b, Myo1c, Myo1f, Myo5a, Myo5b, Myo6, Myof, Myorg, Mzt1, N4bp1, N4bp2, Naa10, Naa15, Naa60,
Naaa, Nab1, Nabp1, Nabp2, Naca, Nacc2, Nadk2, Naga, Nagk, Nags, Nap1l1, Nap1l3, Naprt, Napsa, Narf, Nars1, Nat2, Nat8, Nat8f4, Nat9, Nav2, Nbn, Ncdn, Nceh1, Ndc1,
Ndrg1, Ndrg2, Ndst1, Ndst2, Ndufaf1, Ndufaf3, Ndufaf4, Ndufaf5, Ndufaf7, Ndufv3, Nectin1, Nectin2, Nectin3, Nedd4l, Nedd9, Nefl, Nek9, Neurl3, Nfe2l1, Nfe2l2, Nfia, Nfib, Nfil3, Nfkb1, Nfkb2,
Nfkbia, Nfkbib, Nfkbiz, Nfu1, Ngdn, Ngrn, Nhej1, Nherf2, Nhsl3, Niban1, Nifk, Nip7, Nipal2, Nit2, Nkain1, Nkiras2, Nle1, Nlk, Nlrx1, Nmd3, Nme1, Nme2, Nme3, Nme4, Nme6,
Noa1, Nob1, Noc2l, Noc4l, Nol11, Nol12, Nol3, Nol8, Nol9, Nolc1, Nomo1, Nop16, Nop2, Nop53, Nop56, Nop58, Nop9, Nopchap1, Nox4, Npas2, Slc66a2, Npdc1, Npffr2, Nqo2, Nr1d2,
Nr1h4, Nr2c1, Nr2c2ap, Nr2f2, Nr3c1, Nr5a2, Nras, Nrbp2, Nrcam, Nrep, Nrg1, Nrtn, Nsa2, Nsd1, Nsd3, Nsdhl, Nsf, Nsun2, Nsun5, Nt5c3b, Nt5dc2, Nt5e, Ntan1, Nucb2, Nucleolin,
Nudcd1, Nudcd2, Nudt12, Nudt16, Nudt5, Nudt9, Nufip1, Nup153, Nup155, Nup205, Nup210, Nup37, Nup43, Nup54, Nup58, Nup98, Nupr1, Nus1, Nutf2, Nxpe2, Nxt1, Nxt2, Oaf, Oasl2, Oaz2,
Obp3, Ocel1, Ociad2, Ocln, Odc1, Odf2l, Oga, Ogdh, Ola1, Olr1, Olr59, Onecut2, Oplah, Orai3, Orc3, Orc6, Orm1, Omd, Osbpl11, Osbpl1a, Osbpl3, Oser1, Osgin2, Otc, Otub2, Otud4,
Otud6b, Otulinl, Oxr1, Pa2g4, Pabpc1, Pabpc1l2a, Pabpc4, Pacrgl, Pacsin2, Pafah1b1, Pafah1b2, Pafah1b3, Pak1, Pak1ip1, Pald1, Palmd, Pals2, Pamr1, Pank1, Pank3, Panx1, Paox, Papola, Papss1, Papss2,
Paqr7, Paqr8, Paqr9, Pard3, Pard6b, Parp6, Parp9, Parva, Pawr, Paxbp1, Pbdc1, Pcdh18, Pcgf5, Pcgf6, Pcid2, Pck2, Pcmtd2, Pcna, Pcnx4, Pcsk5, Pcsk9, Pcyt2, Pdcd10, Pdcd11, Pdcd2,
Pdcd2l, Pdcd4, Pdcd6ip, Pdcl3, Pde3b, Pde4b, Pde8a, Pdgfa, Pdgfc, Pdgfrb, Pdia4, Pdk1, Pdk2, Pdp2, Pdxdc1, Pdzd8, Pdzrn3, Pecr, Pelo, Pemt, Per2, Pes1, Pet100, Pex10, Pex13,
Pex5, Pfdn1, Pfdn2, Pfdn4, Pfdn6, Pfkfb1, Pfkfb3, Pfkp, Pfn1, Pgam5, Pgap2, Pggt1b, Pgm1, Pgpep1, Pgrmc2, Pgs1, Phc1, Phf19, Phf20, Phf20l1, Phf5a, Phf6, Phgdh, Phlda3, Phldb1,
Phldb2, Phtf1, Phtf2, Phyhd1, Pi4ka, Pigl, Pigr, Pigt, Pigx, Pik3c2g, Pik3c3, Pim3, Pin1, Pink1, Pip4k2a, Pip4p2, Pitrm1, Pkia, Pkib, Pklr, Pkn1, Pla1a, Pla2g12a, Pla2g15, Pla2g6,
Plaat3, Plau, Plbd1, Plcb1, Plcxd2, Pld3, Plec, Plek2, Plekha1, Plekhb1, Plekhh1, Plekhm2, Plg, Plgrkt, Plin2, Plin3, Plod3, Plpp2, Plpp3, Plscr1, Plxna2, Pm20d2, Pmepa1, Pmm1, Pmp22,
Pnisr, Pnkd, Pnn, Pno1, Pnp, Pnpla3, Pnpo, Pnpt1, Poglut1, Poglut2, Poglut3, Polb, Pold2, Pold4, Polr1a, Polr1b, Polr1c, Polr1d, Polr1e, Polr1f, Polr2g, Polr2m, Polr3c, Polr3d, Polr3e,
Polr3g, Pomgnt1, Pot1, Poteml2, Ppa2, Ppan, Ppard, Ppfibp2, Ppia, Ppic, Ppid, Ppie, Ppif, Ppil3, Ppl, Ppm1h, Ppm1j, Ppm1k, Ppm1l, Ppox, Ppp1ca, Ppp1r12a, Ppp1r14a, Ppp1r15a, Ppp1r3b,
Ppp1r7, Ppp1r9b, Ppp2ca, Ppp2cb, Ppp2r1b, Ppp2r2d, Ppp2r5a, Ppp2r5c, Ppp2r5e, Pprc1, Ppt1, Pradc1, Prcd, PRDX2-PS2, Prdx4, Prelid3b, Prickle1, Prkaa1, Prkab1, Prkaca, Prkcsh, Prkcz, Prkd3, Prmt2, Prmt3,
Prmt5, Prmt7, Prnp, Proc, Procr, Prodh1, Prodh2, Prom1, Pros1, Proser2, Prox1, Prr14l, Prr15, Prr15l, PRSS43, Prss8, Prtg, Prune1, Psat1, Psma7, Psmb9, Psmd11, Psmd6, PSME2B, Psme4,
Psmg2, Psmg3, Psmg4, Pstk, Ptbp1, Ptcd1, Ptcd3, Tep1, Pter, Ptger3, Ptges2, Ptgfr, Ptgfrn, Ptgr1, Ptgr2, Ptgr3, Pth1r, Ptk2b, Ptms, Ptpdc1, Ptpmt1, Ptpn11, Ptpn18, Ptpn3, Ptprc,
Ptprd, Ptprf, Ptprj, Ptprs, Ptrh2, Pus1, Pus3, Pus7l, Pusl1, Pvr, Pxdc1, Pxmp2, Pxylp1, Pycr2, Pygb, Pygl, Pzp2, Qars1, Qdpr, Qprt, Qrsl1, Qsox2, Qtrt1, R3hdm1, R3hdm2,
Rab11fip1, Rab14, Rab24, Rab30, Rab32, Rab3d, Rab40b, Rab5b, Rab6a, Rabep2, Rabgap1l, Rabggtb, Rac1, Rad17, Rad23a, Rad23b, Rad50, Rad52, Rae1, Rala, Ralb, Ralgapa1, Ralgps2, Ramp2, Rangrf,
Rapgef4, Rapgef5, Raph1, Rara, Rarb, Rarres2, Rars1, Rasa3, Rasl11b, Rb1, Rbbp7, Rbbp8, Rbck1, Rbfa, Rbfox2, Rbl2, Rbm34, Rbm45, Rbm4b, Rbms1, Rbp1, Rbp7, Rbpms, Rcan1, Rcan2,
Rcbtb1, Rcbtb2, Rcc2, Rce1, Rcl1, Rcn1, Rcn2, Rcor3, Rdh10, Rdh11, Rdh5, Rdh7, Rdx, Recql5, Reep3, Reep5, Reep6, Rela, Relb, Rell1, Rem2, Reps1, Reps2, Retreg1, Rev3l,
Rex1bd, Rexo2, Rfc4, Rfc5, Rft1, RGD1564480, Rgp1, Rgs10, Rgs19, Rgs2, Rgs3, Rgs5, Rhbdf1, Rhbdf2, Rhob, Rhobtb1, Rhobtb3, Rhoc, Rhof, Ribc1, Rida, Rif1, Rig1, Rimkla, Riok2,
Riok3, Riox1, Riox2, Ripk2, Ripk3, Ripply1, Rmdn2, Rnase4, Rnaseh2c, RNASET2A, Rnd1, Rnd2, Rnd3, Rnf125, Rnf138, Rnf141, Rnf144a, Rnf19a, Rnf20, Rnf213, Rnf25, Rnf39, Rnf4, Rnf8, Rnls,
Rnmt, Rnps1, Rock2, Rpa1, Rpa3, Rpf2, Rpl11, Rpl12, Rpl13a, Rpl14, Rpl18, Rpl18a, Rpl19, Rpl22, Rpl23, Rpl23a, Rpl24, Rpl26l1, Rpl27, Rpl27a, RPL31-PS25, Rpl34, Rpl35, Rpl37a, Rpl4,
Rpl41, Rpl6, Rpl7, Rpl7l1, Rplp0, Rplp2, Rpp21, Rpp38, Rpp40, Rprm, Rps11, Rps15, Rps15a, Rps16, Rps23, Rps24, Rps3, RPS3A1, Rps5, Rps6ka3, Rps8, Rpusd4, Rragc, Rragd, Rras2,
Rrp1, Rrp12, Rrp15, Rrp1b, Rrp8, Rrp9, Rsad2, Rsrp1, RT1-CE5, RT1-Da, RT1-Db1, Rt1-ec2, RT1-M3-1, RT1-S3, Rtca, Rtl6, Rtn4, Rtn4rl2, Rtp3, Rtp4, Rtraf, Rup2, Ruvbl1, Ruvbl2, Rxra,
S100a10, S100a11, S100a6, S1pr1, S1pr3, Sack1h, Samd8, Samd9l2, Samm50, Sanbr, Sardh, Sars1, Sash1, Saxo6, Sbk1, Sbno1, Scamp4, Scamp5, Scaper, Scarb1, Scarb2, Sccpdh, Scd, Scfd2, SCPRO2,
Scrn2, Sctr, Scyl2, Scyl3, Sdad1, Sdc2, Sdcbp, Sdf2l1, Sdr39u1, Sdr42e1, Sds, Sec11c, Sec13, Sec14l2, Sec16b, Sec62, Sec63, Secisbp2l, Sectm1b, Sel1l, Selenbp1, Selenon, Selenop, Selenos, Selenow,
Sema3c, Sema4g, Senp1, Senp2, Senp3, Sepsecs, Sergef, Serpina11, Serpina3c, Serpina3l, Serpina3m, Serpina3n, Serpina4, Serpina5, Serpina6, Serpina7, Serpinb1a, Serpinb9, Serpinc1, Serpind1, Serpinf2, Serping1, Sesn1, Sestd1, Setd4,
Setd7, Sez6, Sfmbt1, Sfrp1, Sft2d2, Sfxn5, Sgcb, Sgf29, Sgk1, Sh3bgrl3, Sh3bp5, Sh3d19, Sh3gl3, Sh3glb1, Sh3kbp1, Shb, Shc4, Shf, Shpk, Shprh, Shq1, Shtn1, Sidt1, Sigmar1, Sik2,
Sike1, Siral1, Siral2, Sirt5, Skida1, Slain2, Slc10a1, Slc10a2, Slc10a3, Slc12a9, Slc13a2, Slc13a4, Slc13a5, Slc15a1, Slc16a10, Slc16a13, Slc16a6, Slc17a2, Slc17a3, Slc17a4, Slc19a2, Slc1a4, Slc20a1, Slc20a2, Slc22a17,
Slc22a23, Slc22a25, Slc22a30, Slc22a5, Slc22a7, Slc22a8, Slc23a2, Slc25a13, Slc25a16, Slc25a23, Slc25a24, Slc25a28, Slc25a33, Slc25a39, Slc25a4, Slc25a44, Slc25a48, Slc26a1, Slc27a5, Slc28a2, Slc29a1, Slc2a5, Slc30a1, Slc30a10, Slc31a1,
Slc33a1, Slc34a2, Slc35a4, Slc35a5, Slc35e3, Slc35f6, Slc37a4, Slc38a3, Slc38a6, Slc38a7, Slc38a9, Slc39a10, Slc39a6, Slc39a8, Slc3a2, Ca1, Slc41a2, Slc41a3, Slc43a1, Slc44a4, Slc45a3, Slc46a1, Slc46a3, Slc48a1, Slc4a1,
Slc4a1ap, Slc4a4, Slc50a1, Slc5a6, Slc60a2a, Slc66a3, Slc6a12, Slc6a13, Slc6a6, Slc6a9, Slc7a1, Slc7a11, Slc7a5, Slc7a7, Slc8b1, Slc9a6, Slco1a1, Slco1a4, Slco1a6, Slco1b2, Slco2a1, Slco2b1, Slfn9, Sltm, Smad5,
Smagp, Smap1, Smarca2, Smarca4, Smarcb1, Smc2, Smc5, Smchd1, Smco4, Smim1, Smim14, Smim22, Smim24, Smim29, Smn1, Smoc1, Smpd3, SMS-PS, Smtn, Smyd2, Smyd5, Snap29, Snapc4, Snapc5, Snn,
Snrnp25, Snrpa, Snrpa1, Snrpd1, Snrpd2, Snrpd3, Snrpf, Snx10, Snx11, Snx12, Snx16, Snx18, Snx24, Snx5, Snx6, Snx8, Socs2, Socs5, Sorbs2, Sorbs3, Xdh, Sorl1, Sox18, Sox7, Spata13,
Spata33, Spata6, Spata7, Spcs1, Spg7, Spice1, Spin2b, Spink1, Spint1, Spire1, Spns1, Spp1, Sppl2a, Spring1, Spsb1, Spsb4, Sptan1, Sptbn1, Sqstm1, Srd5a1, Srd5a3, Srek1, Srfbp1, Sri, Srp19,
Srrd, Srsf1, Srsf6, Srxn1, Ssr2, Ssu72, Ssx2ip, St14, St3gal1, St3gal5, St3gal6, St6gal1, St6galnac3, St8sia1, St8sia3, Stab1, Stac3, Stard13, Stard4, Stard5, Stat5b, Stau2, Stbd1, Steap3, Stk10,
Stk11ip, Stk16, Stk17b, Stk4, Stk40, Stn1, Strn, Strn4, Stt3a, Stx2, Stx3, Stx6, Stxbp1, Styxl1, Sub1, Suclg2, Sugct, Sugt1, Sult1a1, Sult1c2a, Sult1c3, Sult1e1, Dst, Sun1, Suox,
SUPT16, Supt20h, SUPT3, Surf4, Surf6, Sv2b, Svbp, Svil, Svip, Syap1, Syf2, Syne1, Syne2, Synj2, Synpo, Tab3, Tacc2, Taf1c, Taf1d, Taf4b, Tafa1, Tagln2, Tamm41, Taok3, Tap1,
Tapbp, Tapt1, Tasor2, Tasp1, Tatdn2, Tbc1d1, Tbc1d19, Tbc1d2, Tbc1d23, Tbc1d31, Tbcel, Tbl1xr1, Tbrg4, Tcaim, Tceal9, Tcf12, Tcf20, Tcirg1, Tcn2, Tcp11l2, TCPM1, Tdo2, Tdp1, Tdrd3, Tdrp,
Tec, Tef, Tefm, Tek, Tenm4, Tent5c, Tet2, Tex10, Tex2, Tfap4, Tfcp2, Tfcp2l1, Tfdp2, Tfpi, Tfpt, Tfr2, Tgfb2, Tgfbi, Tgif1, Tgoln2, Thap12, Thap4, Them4, Them7, Thg1l,
Thnsl1, Thoc1, Thoc5, Thoc6, Thop1, Thrb, Thrsp, Thumpd3, Thyn1, Ticam1, Tie1, Timcc, Timm10b, Timm13, Timm17a, Timm21, Timm22, Timm29, Timm8a1, Timp1, Tinagl1, Tiparp, Tjp1, Tkfc, Tlcd3a,
Tle1, Tlr1, Tm6sf1, Tm7sf2, Tm7sf3, Tma16, Tmbim7, Tmcc3, Tmco6, Tmed3, Tmed4, Tmem106a, Tmem106b, Tmem109, Tmem116, Tmem120a, Tmem135, Tmem140, Tmem147, Tmem14a, Tmem14c, Tmem150a, Tmem150c, Tmem161b, TMEM167,
TMEM170, Tmem176a, Tmem176b, TMEM181A, Tmem183a, Tmem184b, Tmem184c, Tmem185b, Tmem209, Tmem245, Tmem33, Tmem37, Tmem38b, Tmem41a, Tmem43, Tmem47, Tmem53, Tmem62, Tmem63a, Tmem64, Tmem67, Tmem68, Tmem82, Tmem86a, Tmem87b,
Tmem9, Tmod1, Tmpo, Tmsb15a, Tmt1b, Tmx3, Tnfaip2, Tnfaip3, Tnfaip8, Tnfrsf12a, Tnfrsf21, Tnfsf13, Tnik, Tnip1, Tnpo1, Tnpo3, Tom1l2, Tomm20, Tomm5, Tomm6, Tomm70, Top3b, Tor1b, Tox4, Tp53i13,
Tp53inp1, Tp53inp2, Tp53rka, Tp53rkb, Tpbg, Tpd52, Tpd52l2, Tpm3, Tppp, Tpr, Tpst1, Traf3, Trak1, Trak2, Trappc4, TRBV29, Trdmt1, Trhde, Trib1, Trib3, Trim2, Trim27, Trim28, Trim35, Trim37,
Trim41, Trim5, Trip4, Trip6, Trit1, Trmt1, Trmt10a, Trmt10b, Trmt2a, Trmt6, Trmt61a, Trub1, Tsc22d1, Tsc22d2, Tsc22d4, Tsen2, Tsnax, Tspan12, Tspan6, Tspan8, Tspo, Tspyl1, Tspyl4, Tsr1, Tstd3,
Tsx, Ttc27, Ttc36, Ttc7a, Ttpa, Ttpal, Tuba4a, Tubb4b, Tubb5, Tubb6, Tubg1, Tubgcp2, Tufm, Tusc3, Txndc12, Txndc16, Txnrd1, Tyms, Tyro3, Tysnd1, Tzmp1, U2af1, U2surp, Uap1l1, Uba6,
Uba7, Ubap2, Ubd, Ube2e1, Ube2e3, Ube2h, Ube2j1, Ube2k, Ube2l6, Ubl5, Ubr2, Ubr3, Ubtd2, Ubxn4, Uchl3, Uck2, Uckl1, Ucp2, Ufc1, Ufl1, Ugdh, Ugt2b, Ugt2b1, Ugt2b34l1, Ugt2b7,
Ulk1, Ulk2, Umps, Unc119b, Unc5b, Unc93b1, Upb1, Urad, Urb1, Uri1, Uroc1, Usf3, Usp18, Usp3, Usp38, Usp43, Usp46, Usp6nl, Usp9x, Utp14a, Utp15, Utp18, Utp20, Utp25, Utp4,
Vac14, Vamp7, Vasp, Vdac2, Vezt, Vhl, Vill, Vim, Vkorc1, Vldlr, Vma12, Vma22, Vmac, Vmp1, Vnn1, Vps11, Vps26c, Vps35, Vps36, Vps39, Vps52, Vtn, Vwa8, Vwf, Vxn,
Wac, Wars1, Washc2c, Washc5, Wbp1l, Wbp4, Wdfy1, Wdr11, Wdr12, Wdr18, Wdr3, Wdr31, Wdr43, Wdr46, Wdr70, Wdr73, Wdr74, Wdr75, Wdr83os, Wdtc1, Wee1, Wfdc1, Wfdc21, Wnk1, Wtap,
Wwc2, Wwc3, Xkr8, Xpnpep2, Xpnpep3, Xpo1, Xpo4, Xpo5, Xpot, Xrcc4, Xrcc5, Xrn2, Xtbd1, Xylt2, Yars1, Yars2, Ybx3, Yeats2, Yeats4, Ypel3, Yrdc, Ythdf1, Ythdf2, Ywhag, Ywhah,
Ywhaq-ps1, Ywhaz, Zbtb10, Zbtb18, Zbtb21, Zbtb4, Zbtb43, Zbtb45, Zbtb5, Zbtb7a, Zc2hc1a, Zc3h14, Zc3h15, Zc3h8, Zcchc10, Zcchc24, Zdhhc13, Zdhhc2, Zdhhc23, Zfand2a, Zfas1, Zfp143, Zfp202, Zfp280d, Zfp330,
Zfp354a, Zfp36l2, Zfp385a, Zfp420, Zfp451, Zfp467, Zfp496, Zfp503, Zfp593, Zfp612, Zfp639, Zfp654, Zfp655, Zfp664, Zfp688, Zfp703, Zfp704, Zfp729, ZFP750, Zfp780b, Zfp846, Zfp955a, Zfr, Zfyve21, Zfyve27,
Zfyve9, Zhx2, Zkscan1, Zmat3, Zmiz2, Zmym5, Zmym6, Zng1a, Znhit6, Znrd2, Znrf2, Zpr1, Zranb2, Zscan5b, Zwilch, Zwint, Zyg11b, Zzef1, Zzz3
